Organism: Homo sapiens
Source: Harmonizome dataset Carcinogenome Chemical Perturbation Carcinogenicity Signatures
Set type: small molecule perturbation
Association: gene-small molecule perturbation associations by differential expression of gene following small molecule perturbation
Measurement: gene expression by L1000 assay

Increased expression (42):
RELB IKBKE ATP11B ABCC5 SLC27A3 PHKG2 CIAO3 STIMATE AMDHD2 MICALL1 EVL HOXA10 NR1H2 MTERF3 HOXA10-HOXA9 JADE2 RNF167 VPS28 SGCB LOC122526780 CCNF GADD45A CLDN1 WDR7 FUBP3
YJU2B HDAC2 PPM1F TARBP2 EHHADH TRPM4 SOCS1 SDHAF1 INTS11 DDTL KRT16 DHRS4 CEP57 NFE2L3 ARMCX5 DBR1 CDC23

Decreased expression (61):
GNAS, CCNB2, CDC20, HSD17B11, CCDC86, ZDHHC6, LDHD, VAT1, SLC7A5, DNTTIP2, FIS1, MAPK13, GRWD1, EIF5, LYVE1, PEG10, CHRDL1, CYTIP, SCG3, NR2F6, AZGP1, DOCK3, ADIPOQ, ZC4H2, OMD,
EGFL6, DSG2, FTO, HSF2BP, CDH10, SKIL, TCEAL2, DDX25, NRIP1, PLIN2, ZFAND5, ZNF286A, ZNF394, JAM2, GNL2, KCNK3, PPP2R5A, PINK1, TMT1A, YIPF3, ZNF165, SESN1, PIEZO2, AOC3, PDE2A,
MCOLN3, YBX1, RND2, ATP1A2, TENT5C, FOXF2, SRP14, CPA4, SH3GL2, ELMO1, LMO3

Gene set: CRCGN011_HEPG2_24H:F18
xylene mixture (60% m-xylene, 9% o-xylene, 14% p-xylene, 17% ethylbenzene) 1.21 um perturbation at 24 h in HEPG2 (Carcinogenome)
